# CHEMBL570596

Organism: Homo sapiens
Source: Harmonizome dataset DeepCoverMOA Drug Mechanisms of Action
Set type: drug perturbation
Association: gene-small molecule associations by differential expression of gene following small molecule perturbation
Measurement: protein expression by mass spectrometry

High expression (100):
CYP1A1, DNAH12, FBXO17, AZGP1, GINM1, MYH6, ALDH1A1, SLC25A28, ADGRF1, ALDH1A3, LENG9, HAS3, KMT2B, WWC2, ADIPOR1, KICS2, ODC1, GSTZ1, LARP6, F10, SEMA7A, OTUB2, VASN, RIPK4, MFAP3L,
RETREG1, HAL, CST6, ALDH1A2, EREG, MT1X, MSANTD2, MT2A, GIGYF1, AREG, C12orf60, CERK, ALPK3, VDR, IL17RB, SMAD3, SEC24D, WSB1, FHIP1A, FZD1, GPRASP2, TAFAZZIN, CHAC1, ABTB1, NECAB3,
GALNT5, RTN4RL2, MSLN, LTAP1, PIP, ENTR1, SERPINC1, WWOX, SLC19A2, GAS2L3, PRAG1, PTPN21, ANTKMT, GDA, SP110, RAET1G, ZRANB1, RSL24D1, HAPSTR1, KSR2, TUFT1, CDK2AP1, ZNF561, OSER1, STK17A,
FTL, RNF8, MCRIP2, CCN3, IL6ST, ABHD18, RGPD8, ZNF611, LIPH, DDIT4, BBS1, FAM171A2, FAM171A1, DCBLD1, MARCHF7, ATP6V1F, C11orf68, H2AC18, RBM42, DUSP7, PKHD1L1, CCPG1, ORC1, ASNSD1, FLYWCH1

Low expression (99):
- ACTN2 (actinin alpha 2)
- AHR (aryl hydrocarbon receptor)
- SLC41A3 (solute carrier family 41 member 3)
- OGG1 (8-oxoguanine DNA glycosylase)
- MERTK (MER proto-oncogene, tyrosine kinase)
- ZKSCAN4 (zinc finger with KRAB and SCAN domains 4)
- IFIT1 (interferon induced protein with tetratricopeptide repeats 1)
- SOX4 (SRY-box transcription factor 4)
- XIRP1 (xin actin binding repeat containing 1)
- LAMA3 (laminin subunit alpha 3)
- SERPING1 (serpin family G member 1)
- FAM20C (FAM20C golgi associated secretory pathway kinase)
- B4GALT5 (beta-1,4-galactosyltransferase 5)
- TPM1 (tropomyosin 1)
- NDUFB8 (NADH:ubiquinone oxidoreductase subunit B8)
- MYH3 (myosin heavy chain 3)
- LTN1 (listerin E3 ubiquitin protein ligase 1)
- TMLHE (trimethyllysine hydroxylase, epsilon)
- CLGN (calmegin)
- HERC6 (HECT and RLD domain containing E3 ubiquitin protein ligase family member 6)
- MYBL1 (MYB proto-oncogene like 1)
- PRDX4 (peroxiredoxin 4)
- TMEM14C (transmembrane protein 14C)
- LINGO1 (leucine rich repeat and Ig domain containing 1)
- ARHGEF17 (Rho guanine nucleotide exchange factor 17)
- ZBTB49 (zinc finger and BTB domain containing 49)
- TACC1 (transforming acidic coiled-coil containing protein 1)
- PTGES (prostaglandin E synthase)
- TMEM231 (transmembrane protein 231)
- RNF220 (ring finger protein 220)
- ACVR2A (activin A receptor type 2A)
- EDEM2 (ER degradation enhancing alpha-mannosidase like protein 2)
- RNF145 (ring finger protein 145)
- FDFT1 (farnesyl-diphosphate farnesyltransferase 1)
- MED8 (mediator complex subunit 8)
- BORCS7 (BLOC-1 related complex subunit 7)
- BCAM (basal cell adhesion molecule (Lutheran blood group))
- RAB40C (RAB40C, member RAS oncogene family)
- PYGM (glycogen phosphorylase, muscle associated)
- HSD11B2 (hydroxysteroid 11-beta dehydrogenase 2)
- DEPTOR (DEP domain containing MTOR interacting protein)
- MTNAP1 (mitochondrial nucleoid associated protein 1)
- ZNF414 (zinc finger protein 414)
- CMTM4 (CKLF like MARVEL transmembrane domain containing 4)
- HMGCR (3-hydroxy-3-methylglutaryl-CoA reductase)
- SEMA3C (semaphorin 3C)
- FAM133A (family with sequence similarity 133 member A)
- AKAP6 (A-kinase anchoring protein 6)
- KLF3 (KLF transcription factor 3)
- DLG1 (discs large MAGUK scaffold protein 1)
- VSNL1 (visinin like 1)
- TRIM9 (tripartite motif containing 9)
- MSX1 (msh homeobox 1)
- DBNL (drebrin like)
- CDC37 (cell division cycle 37, HSP90 cochaperone)
- STARD5 (StAR related lipid transfer domain containing 5)
- RWDD3 (RWD domain containing 3)
- OSMR (oncostatin M receptor)
- TEC (tec protein tyrosine kinase)
- ARID5B (AT-rich interaction domain 5B)
- HAPLN3 (hyaluronan and proteoglycan link protein 3)
- CERS4 (ceramide synthase 4)
- MT-CO1 (mitochondrially encoded cytochrome c oxidase I)
- EGFL7 (EGF like domain multiple 7)
- SEMA4D (semaphorin 4D)
- PPARD (peroxisome proliferator activated receptor delta)
- CYBRD1 (cytochrome b reductase 1)
- SPPL2A (signal peptide peptidase like 2A)
- PSEN2 (presenilin 2)
- CPN1 (carboxypeptidase N subunit 1)
- NDUFA3 (NADH:ubiquinone oxidoreductase subunit A3)
- MAN2C1 (mannosidase alpha class 2C member 1)
- DPY19L2 (dpy-19 like 2)
- TSTD1 (thiosulfate sulfurtransferase like domain containing 1)
- TACSTD2 (tumor associated calcium signal transducer 2)
- AASS (aminoadipate-semialdehyde synthase)
- PHAF1 (phagophore assembly factor 1)
- TMEM51 (transmembrane protein 51)
- PLIN2 (perilipin 2)
- TMCC3 (transmembrane and coiled-coil domain family 3)
- MT-CO2 (mitochondrially encoded cytochrome c oxidase II)
- MID1IP1 (MID1 interacting protein 1)
- UBE2F (ubiquitin conjugating enzyme E2 F (putative))
- MCRIP1 (MAPK regulated corepressor interacting protein 1)
- KIF21B (kinesin family member 21B)
- SLC1A1 (solute carrier family 1 member 1)
- PIK3CD (phosphatidylinositol-4,5-bisphosphate 3-kinase catalytic subunit delta)
- TMPO (thymopoietin)
- CC2D2A (coiled-coil and C2 domain containing 2A)
- ENO1 (enolase 1)
- KITLG (KIT ligand)
- SEL1L3 (SEL1L family member 3)
- FADS1 (fatty acid desaturase 1)
- TANK (TRAF family member associated NFKB activator)
- APOBEC3B (apolipoprotein B mRNA editing enzyme catalytic subunit 3B)
- ANKS6 (ankyrin repeat and sterile alpha motif domain containing 6)
- S100A4 (S100 calcium binding protein A4)
- SETD5 (SET domain containing 5)
- CILP2 (cartilage intermediate layer protein 2)

Link: https://pubchem.ncbi.nlm.nih.gov/compound/25192475
